CPC008 VCAP 6H-BRD-K09299610-10.0
Homo sapiens, Enrichr library LINCS L1000 Chem Pert

Set type: genes differentially expressed after treatment with a drug or compound
Resource: https://clue.io/

Up-regulated or higher (34):
ABL1 ADAT1 ARF6 ARHGAP28 ATN1 ATXN10 BATF CA12 CASQ2 CBFA2T2 CDK2 CFAP45 CHRDL1 CIZ1 CLCN7 CLPX CLTA CPD DLGAP1 DLGAP4 DSG2 EP400 GNB5 GYG2 IL22RA1
KNG1 MDN1 MTMR7 NAXD NOTCH1 PAN2 PARM1 PPP2R2D TDRD3

Down-regulated or lower (13):
ANKRD12, NTRK2, INPP1, EGFR, CCL5, FASTKD2, KHDC4, DENR, CLN3, EP300, FMO2, CCZ1, C6orf62
